Set: CPC007 HCC515 6H-ncgc00188536-01-10.0
Species: Homo sapiens
Database: Enrichr library LINCS L1000 Chem Pert
Set type: genes differentially expressed after treatment with a drug or compound
Resource: https://clue.io/

Up-regulated or higher (117):
- ADARB1 (adenosine deaminase RNA specific B1)
- ANP32A (acidic nuclear phosphoprotein 32 family member A)
- AOC2 (amine oxidase copper containing 2)
- ARHGAP33 (Rho GTPase activating protein 33)
- ARHGAP35 (Rho GTPase activating protein 35)
- ARHGEF3 (Rho guanine nucleotide exchange factor 3)
- ATP2B3 (ATPase plasma membrane Ca2+ transporting 3)
- ATP5PF (ATP synthase peripheral stalk subunit F6)
- AURKA (aurora kinase A)
- AZGP1P1 (AZGP1 pseudogene 1)
- BBS9 (Bardet-Biedl syndrome 9)
- BSPRY (B-box and SPRY domain containing)
- C11orf71 (chromosome 11 open reading frame 71)
- C5 (complement C5)
- CA4 (carbonic anhydrase 4)
- CALU (calumenin)
- CAPN1 (calpain 1)
- CAPZA2 (capping actin protein of muscle Z-line subunit alpha 2)
- CCDC59 (coiled-coil domain containing 59)
- CCL25 (C-C motif chemokine ligand 25)
- CCND1 (cyclin D1)
- CD44 (CD44 molecule (IN blood group))
- CDC14A (cell division cycle 14A)
- CEP72 (centrosomal protein 72)
- CNOT8 (CCR4-NOT transcription complex subunit 8)
- COPS8 (COP9 signalosome subunit 8)
- COPZ2 (coat protein complex I subunit zeta 2)
- CORO1A (coronin 1A)
- CRYGB (crystallin gamma B)
- DBH (dopamine beta-hydroxylase)
- DEFB1 (defensin beta 1)
- DGCR11 (DiGeorge syndrome critical region gene 11)
- DICER1 (dicer 1, ribonuclease III)
- DSG2 (desmoglein 2)
- DSN1 (DSN1 component of MIS12 kinetochore complex)
- EDA (ectodysplasin A)
- EDA2R (ectodysplasin A2 receptor)
- EI24 (EI24 autophagy associated transmembrane protein)
- EN1 (engrailed homeobox 1)
- ERC2 (ELKS/RAB6-interacting/CAST family member 2)
- FBXL12 (F-box and leucine rich repeat protein 12)
- FKBP4 (FKBP prolyl isomerase 4)
- FNBP1 (formin binding protein 1)
- FOXC2 (forkhead box C2)
- G6PC2 (glucose-6-phosphatase catalytic subunit 2)
- HDAC6 (histone deacetylase 6)
- HLF (HLF transcription factor, PAR bZIP family member)
- HNF4A (hepatocyte nuclear factor 4 alpha)
- HNF4G (hepatocyte nuclear factor 4 gamma)
- HNRNPA3 (heterogeneous nuclear ribonucleoprotein A3)
- HOMER2 (homer scaffold protein 2)
- HSD17B11 (hydroxysteroid 17-beta dehydrogenase 11)
- HSP90B1 (heat shock protein 90 beta family member 1)
- HSPH1 (heat shock protein family H (Hsp110) member 1)
- HYMAI (hydatidiform mole associated and imprinted)
- IFI44L (interferon induced protein 44 like)
- IGHM (immunoglobulin heavy constant mu)
- IL22RA1 (interleukin 22 receptor subunit alpha 1)
- JUN (Jun proto-oncogene, AP-1 transcription factor subunit)
- KCNQ2 (potassium voltage-gated channel subfamily Q member 2)
- LILRB3 (leukocyte immunoglobulin like receptor B3)
- MELK (maternal embryonic leucine zipper kinase)
- NABP1 (nucleic acid binding protein 1)
- NOX4 (NADPH oxidase 4)
- NPEPL1 (aminopeptidase like 1)
- NQO2 (N-ribosyldihydronicotinamide:quinone dehydrogenase 2)
- NUDT7 (nudix hydrolase 7)
- PCLAF (PCNA clamp associated factor)
- PDE4DIP (phosphodiesterase 4D interacting protein)
- PHGDH (phosphoglycerate dehydrogenase)
- PHKB (phosphorylase kinase regulatory subunit beta)
- PKLR (pyruvate kinase L/R)
- PLSCR2 (phospholipid scramblase 2)
- PLXDC1 (plexin domain containing 1)
- PLXNA1 (plexin A1)
- PLXNB1 (plexin B1)
- PPFIBP2 (PPFIB scaffold protein 2)
- PPIA (peptidylprolyl isomerase A)
- PPP1R14B (protein phosphatase 1 regulatory inhibitor subunit 14B)
- PPP2R5B (protein phosphatase 2 regulatory subunit B'beta)
- PRCP (prolylcarboxypeptidase)
- PRKCI (protein kinase C iota)
- PSORS1C2 (psoriasis susceptibility 1 candidate 2)
- PTK2B (protein tyrosine kinase 2 beta)
- PTMA (prothymosin alpha)
- PTPN21 (protein tyrosine phosphatase non-receptor type 21)
- RAB5A (RAB5A, member RAS oncogene family)
- RASGRP2 (RAS guanyl releasing protein 2)
- REEP4 (receptor accessory protein 4)
- REEP5 (receptor accessory protein 5)
- RFPL2 (ret finger protein like 2)
- RFX1 (regulatory factor X1)
- RGS5 (regulator of G protein signaling 5)
- RIMS2 (regulating synaptic membrane exocytosis 2)
- RITA1 (RBPJ interacting and tubulin associated 1)
- RPA1 (replication protein A1)
- RPL18 (ribosomal protein L18)
- SERPINB13 (serpin family B member 13)
- SIGLEC8 (sialic acid binding Ig like lectin 8)
- SIKE1 (suppressor of IKBKE 1)
- SLC22A1 (solute carrier family 22 member 1)
- SLC29A1 (solute carrier family 29 member 1 (Augustine blood group))
- SLC30A10 (solute carrier family 30 member 10)
- SLC3A2 (solute carrier family 3 member 2)
- SOD2 (superoxide dismutase 2)
- SOX11 (SRY-box transcription factor 11)
- SOX4 (SRY-box transcription factor 4)
- SPICE1 (spindle and centriole associated protein 1)
- SPINK2 (serine peptidase inhibitor Kazal type 2)
- SPN (sialophorin)
- SSTR3 (somatostatin receptor 3)
- ST8SIA3 (ST8 alpha-N-acetyl-neuraminide alpha-2,8-sialyltransferase 3)
- TCF12 (transcription factor 12)
- TLR5 (toll like receptor 5)
- TRPM3 (transient receptor potential cation channel subfamily M member 3)
- UTP14A (UTP14A small subunit processome component)
- ZNF586 (zinc finger protein 586)

Down-regulated or lower (58):
ADAM17, ADAR, ADCK2, ADRA1A, AKIRIN2-AS1, ALDH1A1, ANAPC5, APMAP, ATP6V0A1, BLOC1S1, BMAL1, C6orf62, CADM4, CAMK2A, CCDC33, CCDC40, CCNH, CCPG1, CDC14B, CEBPE, CEP135, CFAP298, CIB2, CRCT1, CTRB2,
DCAF8, DLEC1, DRD1, ENPP1, FRS2, GABBR1, GATD3, GNL3L, HLA-DRA, HOOK2, IGHM, IL1R1, JPT2, KAZN, KCND3, LBP, LOC100170939, METTL4, MTERF3, NOC2L, NOP14-AS1, NRSN2, NRTN, PARP2, PUF60,
RASGRF1, RPAP1, RXYLT1, SATB1, SGCB, TMEM230, ZNF821, ZNF83
